Set: Topotecan (hydrochloride)_C-33 A
Species: Homo sapiens
Database: Harmonizome dataset Tahoe Therapeutics Tahoe 100M Perturbation Atlas
Description: Topotecan (hydrochloride) perturbation in C-33 A cell line (Tahoe Therapeutics)
Set type: drug perturbation
Association: gene-drug perturbation associations by differential expression of gene following drug perturbation
Measurement: gene expression by RNA-seq

Increased expression (100):
- GBE1 (1,4-alpha-glucan branching enzyme 1)
- UBR5 (ubiquitin protein ligase E3 component n-recognin 5)
- RBPJ (recombination signal binding protein for immunoglobulin kappa J region)
- NUP58 (nucleoporin 58)
- ZNF292 (zinc finger protein 292)
- KMT2C (lysine methyltransferase 2C)
- CABIN1 (calcineurin binding protein 1)
- SETD5 (SET domain containing 5)
- NGLY1 (N-glycanase 1)
- EGLN1 (egl-9 family hypoxia inducible factor 1)
- KDM3A (lysine demethylase 3A)
- HELZ (helicase with zinc finger)
- PIAS2 (protein inhibitor of activated STAT 2)
- KMT2E (lysine methyltransferase 2E (inactive))
- KDM6A (lysine demethylase 6A)
- DYRK1A (dual specificity tyrosine phosphorylation regulated kinase 1A)
- PDK3 (pyruvate dehydrogenase kinase 3)
- ANKRD12 (ankyrin repeat domain 12)
- FAM168A (family with sequence similarity 168 member A)
- P4HA1 (prolyl 4-hydroxylase subunit alpha 1)
- BTAF1 (B-TFIID TATA-box binding protein associated factor 1)
- EEF2 (eukaryotic translation elongation factor 2)
- CAMTA1 (calmodulin binding transcription activator 1)
- WSB1 (WD repeat and SOCS box containing 1)
- ATRN (attractin)
- YEATS2 (YEATS domain containing 2)
- CHSY1 (chondroitin sulfate synthase 1)
- QKI (QKI, KH domain containing RNA binding)
- MXI1 (MAX interactor 1, dimerization protein)
- UBA6 (ubiquitin like modifier activating enzyme 6)
- ANKRD36 (ankyrin repeat domain 36)
- TBK1 (TANK binding kinase 1)
- BNIP3 (BCL2 interacting protein 3)
- DNAJC1 (DnaJ heat shock protein family (Hsp40) member C1)
- CDC73 (cell division cycle 73)
- BRWD1 (bromodomain and WD repeat domain containing 1)
- NBAS (NBAS subunit of NRZ tethering complex)
- CASC3 (CASC3 exon junction complex subunit)
- ARID2 (AT-rich interaction domain 2)
- GYS1 (glycogen synthase 1)
- MLLT10 (MLLT10 histone lysine methyltransferase DOT1L cofactor)
- OGA (O-GlcNAcase)
- PHIP (PHIP subunit of CUL4-Ring ligase complex)
- HACE1 (HECT domain and ankyrin repeat containing E3 ubiquitin protein ligase 1)
- DHX15 (DEAH-box helicase 15)
- NFE2L1 (NFE2 like bZIP transcription factor 1)
- SSBP2 (single stranded DNA binding protein 2)
- PTK2 (protein tyrosine kinase 2)
- KDM4C (lysine demethylase 4C)
- INSIG2 (insulin induced gene 2)
- PFKFB4 (6-phosphofructo-2-kinase/fructose-2,6-biphosphatase 4)
- RAB6A (RAB6A, member RAS oncogene family)
- ASCC3 (activating signal cointegrator 1 complex subunit 3)
- MIMS1 (mitochondrial inner membrane structural 1)
- MAP3K14 (mitogen-activated protein kinase kinase kinase 14)
- PTCH1 (patched 1)
- UBE2E1 (ubiquitin conjugating enzyme E2 E1)
- PRKRIP1 (PRKR interacting protein 1)
- RNMT (RNA guanine-7 methyltransferase)
- ZNF160 (zinc finger protein 160)
- RTN4 (reticulon 4)
- PTTG1IP (PTTG1 interacting protein)
- PPFIA1 (PPFI scaffold protein A1)
- ZEB1 (zinc finger E-box binding homeobox 1)
- GNPDA1 (glucosamine-6-phosphate deaminase 1)
- MAP3K2 (mitogen-activated protein kinase kinase kinase 2)
- WAC (WW domain containing adaptor with coiled-coil)
- PNN (pinin, desmosome associated protein)
- MAP4K5 (mitogen-activated protein kinase kinase kinase kinase 5)
- PCNX1 (pecanex 1)
- SLC2A3 (solute carrier family 2 member 3)
- WDFY3 (WD repeat and FYVE domain containing 3)
- VEGFA (vascular endothelial growth factor A)
- PDGFA (platelet derived growth factor subunit A)
- ZMYM2 (zinc finger MYM-type containing 2)
- SPAG9 (sperm associated antigen 9)
- SMAP1 (small ArfGAP 1)
- RNF145 (ring finger protein 145)
- KDM1A (lysine demethylase 1A)
- ADD1 (adducin 1)
- PCM1 (pericentriolar material 1)
- EIF4B (eukaryotic translation initiation factor 4B)
- ARFGEF3 (ARFGEF family member 3)
- TOP2B (DNA topoisomerase II beta)
- YWHAZ (tyrosine 3-monooxygenase/tryptophan 5-monooxygenase activation protein zeta)
- MNMIP1 (manchette microtubule inner protein 1)
- MED13L (mediator complex subunit 13L)
- JARID2 (jumonji and AT-rich interaction domain containing 2)
- RPL3 (ribosomal protein L3)
- PDPK1 (3-phosphoinositide dependent protein kinase 1)
- SEC23A (SEC23 homolog A, COPII component)
- CHD7 (chromodomain helicase DNA binding protein 7)
- KDM7A (lysine demethylase 7A)
- PFKFB3 (6-phosphofructo-2-kinase/fructose-2,6-biphosphatase 3)
- ESYT2 (extended synaptotagmin 2)
- DST (dystonin)
- PDS5B (PDS5 cohesin associated factor B)
- ERC1 (ELKS/RAB6-interacting/CAST family member 1)
- SERGEF (secretion regulating guanine nucleotide exchange factor)
- RBM33 (RNA binding motif protein 33)

Decreased expression (100):
ERBB4 SLIT2 RAD51B TENM3 SCD NPAS3 CTNNA2 CTNNA3 HSP90AA1 GAPDH CADM2 IMMP2L SEMA3D CDH18 EIF4G3 STAT1 TOX RPS6 RPLP1 IFI6 MCTP1 SHROOM3 TMSB10 HSPD1 MLIP
RPL11 SOX5 LDHA ARHGAP32 TBC1D32 CELF2 RPLP0 PABPC1 LOC112694756 ACTG1 HMGA1 RPS21 RPL28 PFN1 HSP90AB1 RPL34 BACH2 HSPA5 RIGI RPS2 RPS24 ADGRG6 ENO1 IARS1 MAP4
UBAP2 CRK HMGB1 EIF2AK2 PRICKLE1 ZCCHC7 RPL12 RPLP2 COL5A2 SERBP1 RPS8 VDAC1 APBB2 GNAS MTHFD1L PRKDC CCDC138 NEBL TCF12 NRG1 NR4A3 BNC2 TAS2R14 HSP90B1 RANBP17
CENPF RPS19 UBE2V1 KPNB1 DNAH14 ZC3HAV1 RPL32 NF1 R3HDM1 ISG15 RPL18 PTMA NR5A2 VCL DNAJA1 RPS12 CASK ARIH1 MTAP AHI1 EXT1 FBXL7 RPS28 DDX5 CALD1
